Organism: Homo sapiens
Source: Harmonizome dataset Tahoe Therapeutics Tahoe 100M Perturbation Atlas
Set type: drug perturbation
Association: gene-drug perturbation associations by differential expression of gene following drug perturbation
Measurement: gene expression by RNA-seq

Increased expression (100):
IGF2 FMN1 GAPDH PTPRD LSAMP MEIS2 SYT1 PRKCA LGR5 NALF1 NRG1 MAP1B RBMS3 LINGO2 RNF213 TPST1 LIMCH1 FAM13A ANTXR1 GULP1 LRFN5 PSD3 REV3L NCAM2 SOS1
MBD5 BPTF HELZ MEF2A PDE3A SLC6A6 HILPDA CRH UBR5 ITPRID2 SMYD3 MSI2 PTPRK PLCB1 FRMD4A VCL ZBTB20 SCN9A ST6GALNAC3 GLCCI1 CDH10 PLPP1 FNBP1 HMBOX1 STAT1
NFAT5 SIK2 RAD51B DST FNDC3A RBPJ P4HB STAT3 PTPRM SEPTIN9 TMTC2 AKAP12 GAB2 SLITRK6 TCF7L2 MAN1A1 NREP KLHL13 FNDC3B ANGPT1 COL1A1 TRIO P4HA1 AUTS2 VMP1
BCAS3 GREM2 SRRM2 ADAMTS9 ADARB1 EXT1 COL4A5 NPEPPS MBNL2 TET2 ADGRB3 RGS4 FERMT2 TANC2 CD46 BAZ2B GBE1 PABPC1 IFI16 CHD9 PBX1 PLAT THSD4 RALYL MMP16

Decreased expression (100):
- DDX1 (DEAD-box helicase 1)
- VIM (vimentin)
- PTMA (prothymosin alpha)
- HSPA5 (heat shock protein family A (Hsp70) member 5)
- AHNAK (AHNAK nucleoprotein)
- NPM1 (nucleophosmin 1)
- RPS24 (ribosomal protein S24)
- HSP90AA1 (heat shock protein 90 alpha family class A member 1)
- RPL35A (ribosomal protein L35a)
- TMSB10 (thymosin beta 10)
- RPS27A (ribosomal protein S27a)
- RPL38 (ribosomal protein L38)
- ACTG1 (actin gamma 1)
- RPL34 (ribosomal protein L34)
- RPLP1 (ribosomal protein lateral stalk subunit P1)
- RPL11 (ribosomal protein L11)
- HNRNPU (heterogeneous nuclear ribonucleoprotein U)
- UBC (ubiquitin C)
- IER3 (immediate early response 3)
- RPS25 (ribosomal protein S25)
- RPL23 (ribosomal protein L23)
- RPS8 (ribosomal protein S8)
- S100A6 (S100 calcium binding protein A6)
- LPIN1 (lipin 1)
- NAP1L1 (nucleosome assembly protein 1 like 1)
- CANX (calnexin)
- HMGB2 (high mobility group box 2)
- RPLP0 (ribosomal protein lateral stalk subunit P0)
- TPT1 (tumor protein, translationally-controlled 1)
- EFNA5 (ephrin A5)
- TM4SF1 (transmembrane 4 L six family member 1)
- KDM3A (lysine demethylase 3A)
- OGA (O-GlcNAcase)
- LOC102724023 (glutamine amidotransferase class 1 domain containing 3B)
- DNAJA1 (DnaJ heat shock protein family (Hsp40) member A1)
- CTNND1 (catenin delta 1)
- SRPK2 (SRSF protein kinase 2)
- RPS16 (ribosomal protein S16)
- RPS27 (ribosomal protein S27)
- RPS23 (ribosomal protein S23)
- TUBA1B (tubulin alpha 1b)
- CAPN2 (calpain 2)
- S100A10 (S100 calcium binding protein A10)
- ANXA2 (annexin A2)
- TOMM20 (translocase of outer mitochondrial membrane 20)
- HMGA2 (high mobility group AT-hook 2)
- RPL12 (ribosomal protein L12)
- RPL9 (ribosomal protein L9)
- RPS17 (ribosomal protein S17)
- RPL31 (ribosomal protein L31)
- PRPF40A (pre-mRNA processing factor 40A)
- HNRNPH1 (heterogeneous nuclear ribonucleoprotein H1)
- HNRNPA2B1 (heterogeneous nuclear ribonucleoprotein A2/B1)
- PDLIM5 (PDZ and LIM domain 5)
- SMG1 (SMG1 nonsense mediated mRNA decay associated PI3K related kinase)
- ENO1 (enolase 1)
- UBE2K (ubiquitin conjugating enzyme E2 K)
- NPR2 (natriuretic peptide receptor 2)
- PPP6R3 (protein phosphatase 6 regulatory subunit 3)
- LMNA (lamin A/C)
- RPL36A (ribosomal protein L36a)
- SERPINE1 (serpin family E member 1)
- TFDP2 (transcription factor Dp-2)
- PDE4D (phosphodiesterase 4D)
- ARID4B (AT-rich interaction domain 4B)
- USP34 (ubiquitin specific peptidase 34)
- KCNMA1 (potassium calcium-activated channel subfamily M alpha 1)
- RPL32 (ribosomal protein L32)
- MATR3 (matrin 3)
- RBMX (RNA binding motif protein X-linked)
- NCOA2 (nuclear receptor coactivator 2)
- PARD3 (par-3 family cell polarity regulator)
- TXNRD1 (thioredoxin reductase 1)
- EEF2 (eukaryotic translation elongation factor 2)
- HSP90B1 (heat shock protein 90 beta family member 1)
- ELF2 (E74 like ETS transcription factor 2)
- MT2A (metallothionein 2A)
- RPS29 (ribosomal protein S29)
- CDH13 (cadherin 13)
- ITGB1 (integrin subunit beta 1)
- MAP2K4 (mitogen-activated protein kinase kinase 4)
- EIF3A (eukaryotic translation initiation factor 3 subunit A)
- HDAC2 (histone deacetylase 2)
- RPS11 (ribosomal protein S11)
- MTDH (metadherin)
- MAP4K3 (mitogen-activated protein kinase kinase kinase kinase 3)
- GCC2 (GRIP and coiled-coil domain containing 2)
- SLC7A11 (solute carrier family 7 member 11)
- MACF1 (microtubule actin crosslinking factor 1)
- ACSL3 (acyl-CoA synthetase long chain family member 3)
- SLC25A36 (solute carrier family 25 member 36)
- FUS (FUS DNA/RNA binding protein)
- UBE2O (ubiquitin conjugating enzyme E2 O)
- SENP5 (SUMO specific peptidase 5)
- RPS13 (ribosomal protein S13)
- ACTR2 (actin related protein 2)
- SH3KBP1 (SH3 domain containing kinase binding protein 1)
- CALM2 (calmodulin 2)
- VCP (valosin containing protein)
- MAP4K4 (mitogen-activated protein kinase kinase kinase kinase 4)

Gene list: Esmolol (hydrochloride)_CHP-212
Esmolol (hydrochloride) perturbation in CHP-212 cell line (Tahoe Therapeutics)
